Organism: Homo sapiens
Source: Enrichr library LINCS L1000 Chem Pert
Set type: genes differentially expressed after treatment with a drug or compound
Resource: https://clue.io/

Up-regulated or higher (34):
- XIST (X inactive specific transcript)
- DNAJA3 (DnaJ heat shock protein family (Hsp40) member A3)
- TMT1A (thiol methyltransferase 1A)
- CD40 (CD40 molecule)
- RPL31 (ribosomal protein L31)
- DDIT4 (DNA damage inducible transcript 4)
- POU2AF1 (POU class 2 homeobox associating factor 1)
- CDS1 (CDP-diacylglycerol synthase 1)
- CLGN (calmegin)
- ABAT (4-aminobutyrate aminotransferase)
- RRAGD (Ras related GTP binding D)
- HAPLN1 (hyaluronan and proteoglycan link protein 1)
- GALNT12 (polypeptide N-acetylgalactosaminyltransferase 12)
- FGFR3 (fibroblast growth factor receptor 3)
- TPD52L1 (TPD52 like 1)
- ISYNA1 (inositol-3-phosphate synthase 1)
- SERPINE2 (serpin family E member 2)
- CHI3L1 (chitinase 3 like 1)
- ALB (albumin)
- EFHC2 (EF-hand domain containing 2)
- MTSS1 (MTSS I-BAR domain containing 1)
- THAP11 (THAP domain containing 11)
- HLA-DQA1 (major histocompatibility complex, class II, DQ alpha 1)
- HLA-DOB (major histocompatibility complex, class II, DO beta)
- CXCL13 (C-X-C motif chemokine ligand 13)
- ABCC4 (ATP binding cassette subfamily C member 4 (PEL blood group))
- NME4 (NME/NM23 nucleoside diphosphate kinase 4)
- AQP1 (aquaporin 1 (Colton blood group))
- MEIS1 (Meis homeobox 1)
- MAOB (monoamine oxidase B)
- ORM1 (orosomucoid 1)
- MECOM (MDS1 and EVI1 complex locus)
- MAP7 (microtubule associated protein 7)
- MAPK1IP1L (mitogen-activated protein kinase 1 interacting protein 1 like)

Down-regulated or lower (90):
- GCH1 (GTP cyclohydrolase 1)
- CXCL8 (C-X-C motif chemokine ligand 8)
- AMOTL2 (angiomotin like 2)
- DUSP2 (dual specificity phosphatase 2)
- DHRS2 (dehydrogenase/reductase 2)
- CD55 (CD55 molecule (Cromer blood group))
- RIN2 (Ras and Rab interactor 2)
- NELL2 (neural EGFL like 2)
- GADD45A (growth arrest and DNA damage inducible alpha)
- DUSP6 (dual specificity phosphatase 6)
- EPHA2 (EPH receptor A2)
- KLF4 (KLF transcription factor 4)
- CEMIP2 (cell migration inducing hyaluronidase 2)
- NFKBIA (NFKB inhibitor alpha)
- CCN1 (cellular communication network factor 1)
- TUFT1 (tuftelin 1)
- MIR22HG (MIR22 host gene)
- KLF6 (KLF transcription factor 6)
- FOSB (FosB proto-oncogene, AP-1 transcription factor subunit)
- TFF1 (trefoil factor 1)
- NRN1 (neuritin 1)
- ID2 (inhibitor of DNA binding 2)
- PHLDA1 (pleckstrin homology like domain family A member 1)
- CCN2 (cellular communication network factor 2)
- CCL2 (C-C motif chemokine ligand 2)
- AMIGO2 (adhesion molecule with Ig like domain 2)
- DUSP5 (dual specificity phosphatase 5)
- THBD (thrombomodulin)
- CAV2 (caveolin 2)
- NRG1 (neuregulin 1)
- HMGCS1 (3-hydroxy-3-methylglutaryl-CoA synthase 1)
- GPRC5A (G protein-coupled receptor class C group 5 member A)
- NR4A3 (nuclear receptor subfamily 4 group A member 3)
- GADD45B (growth arrest and DNA damage inducible beta)
- AREG (amphiregulin)
- KLF10 (KLF transcription factor 10)
- PLAUR (plasminogen activator, urokinase receptor)
- MARCKS (myristoylated alanine rich protein kinase C substrate)
- IER3 (immediate early response 3)
- MYC (MYC proto-oncogene, bHLH transcription factor)
- PHLDA2 (pleckstrin homology like domain family A member 2)
- LIF (LIF interleukin 6 family cytokine)
- CXCL1 (C-X-C motif chemokine ligand 1)
- MAFB (MAF bZIP transcription factor B)
- DKK1 (dickkopf Wnt signaling pathway inhibitor 1)
- ADRB2 (adrenoceptor beta 2)
- FOSL1 (FOS like 1, AP-1 transcription factor subunit)
- MAFF (MAF bZIP transcription factor F)
- UPP1 (uridine phosphorylase 1)
- PMAIP1 (phorbol-12-myristate-13-acetate-induced protein 1)
- PTGER4 (prostaglandin E receptor 4)
- DUSP14 (dual specificity phosphatase 14)
- PDGFD (platelet derived growth factor D)
- MCL1 (MCL1 apoptosis regulator, BCL2 family member)
- SERPINB2 (serpin family B member 2)
- GBP1 (guanylate binding protein 1)
- TIPARP (TCDD inducible poly(ADP-ribose) polymerase)
- CXCL3 (C-X-C motif chemokine ligand 3)
- PTX3 (pentraxin 3)
- CYTH1 (cytohesin 1)
- NRIP3 (nuclear receptor interacting protein 3)
- NEDD9 (neural precursor cell expressed, developmentally down-regulated 9)
- KDM5D (lysine demethylase 5D)
- FST (follistatin)
- SPRY2 (sprouty RTK signaling antagonist 2)
- TLR4 (toll like receptor 4)
- ID3 (inhibitor of DNA binding 3)
- TFF3 (trefoil factor 3)
- EMP1 (epithelial membrane protein 1)
- ATF3 (activating transcription factor 3)
- HES1 (hes family bHLH transcription factor 1)
- LDLR (low density lipoprotein receptor)
- RPS4Y1 (ribosomal protein S4 Y-linked 1)
- HBEGF (heparin binding EGF like growth factor)
- F3 (coagulation factor III, tissue factor)
- NAMPT (nicotinamide phosphoribosyltransferase)
- THBS1 (thrombospondin 1)
- TIMP3 (TIMP metallopeptidase inhibitor 3)
- EDN1 (endothelin 1)
- GEM (GTP binding protein overexpressed in skeletal muscle)
- EGR3 (early growth response 3)
- GARRE1 (granule associated Rac and RHOG effector 1)
- JUNB (JunB proto-oncogene, AP-1 transcription factor subunit)
- CD36 (CD36 molecule (CD36 blood group))
- CX3CR1 (C-X3-C motif chemokine receptor 1)
- CCND1 (cyclin D1)
- TGFBR2 (transforming growth factor beta receptor 2)
- DDX3Y (DEAD-box helicase 3 Y-linked)
- JUN (Jun proto-oncogene, AP-1 transcription factor subunit)
- HMGA2 (high mobility group AT-hook 2)

Set: LJP005 HS578T 3H-TWS-119-10
